Organism: Homo sapiens
Source: Enrichr library LINCS L1000 Chem Pert
Set type: genes differentially expressed after treatment with a drug or compound
Resource: https://clue.io/

Up-regulated or higher (29):
AKR1C2, ALMS1, ATP5PF, BATF, CBFA2T2, CDK2, CEP72, CFAP45, CFAP68, CHRDL1, CLCN7, COCH, DBH, DNMT3L, DSG2, EP400, GAPDH, HMOX1, HUS1, ITGA2B, ITGA8, KRAS, LRP3, NAXD, NOTCH1,
NRG1, NRXN3, RELB, TBC1D1

Down-regulated or lower (12):
ADGRB3 ARL3 ARMH3 COL8A1 CYP1A1 DAXX EPHB1 GABRP GP9 NMT1 OXCT1 PLXNA1

Gene set: CPC001 VCAP 24H-ntncb hydrochloride-10.0
